Gene set: FBXO7
Organism: Homo sapiens
Source: Harmonizome dataset CM4AI KOLF21J CRISPRi Gene Perturbation Atlas
Set type: gene perturbation
Association: gene-gene perturbation associations by differential expression of gene A following perturbation of gene B
Measurement: gene expression by RNA-seq
F-box protein 7. This gene encodes a member of the F-box protein family which is characterized by an approximately 40 amino acid motif, the F-box. The F-box proteins constitute one of the four subunits of the ubiquitin protein ligase complex called SCFs (SKP1-cullin-F-box), which function in phosphorylation-dependent ubiquitination. The F-box proteins are divided into 3 classes: Fbws containing WD-40 domains, Fbls containing leucine-rich repeats, and Fbxs containing either different protein-protein interaction modules or no recognizable motifs. The protein encoded by this gene belongs to the Fbxs class and it may play a role in regulation of hematopoiesis. Alternatively spliced transcript variants of this gene have been identified with the full-length natures of only some variants being determined. [provided by RefSeq, Jul 2008] (NCBI Entrez Gene Database, 25793)

Increased expression (210):
IGFL3, NYX, BIN2, KCNJ1, TMPRSS5, F11R, GLB1L, DGCR6, CAPN9, CCDC68, HPX, TRPM1, TMPRSS15, SLC5A9, CDH6, CIDEC, NOS2, ATP2B3, IL19, KIF12, EPHB3, NMUR2, FAM178B, TNFRSF19, IRF5,
MYO16, ATOH7, NR1I3, NR4A3, FUT3, AQP1, TMEM86A, GCM1, TWIST1, ACAN, MMP13, NKPD1, TESPA1, ZC3H11B, FXYD5, SNAI2, VCX3A, FMR1NB, BFSP2, ARHGEF15, SLC39A5, KCNRG, SYCP2, RSPO3, P2RY6,
GJA4, TMPRSS11A, CD274, CRYGB, JOSD2, DCBLD2, SLC35G6, GLUD2, NXPH4, SLC22A11, SCARA5, CACNG1, IFIT2, CRYGA, RLN3, MISP, NPIPA3, NAPA, ASPHD2, SOWAHB, MAGED4, TRIM42, FAM170A, TNS4, MS4A14,
GMFG, GNAT1, SERPINA11, CRYBB2, C8G, PTPN20, ASTL, SST, CDRT15L2, FBXO41, COL6A5, KHDC1L, HAO2, OTOF, MCHR1, ROPN1B, TBC1D24, DRD2, GFRAL, SPATS1, SQOR, LY6G6C, ACKR5, C22orf31, DRC5,
CEND1, RIPK3, LGALS12, GREP1, CCNI2, CYTH2, OR52P1, RGS8, YBX1, H2BC3, CLEC4D, VN1R2, OR56A3, RGS13, MYL10, RBMXL3, LY6K, MYF6, MAGIX, GP1BB, APOF, CPZ, MAGEB17, GATA4, OR13A1,
PNPLA1, MAPK11, LRRC71, OR56A4, C20orf202, SMLR1, F2RL2, FAM177B, MAP3K19, CYP1A1, CLRN1, ARL4A, SERPINB12, NPFFR1, SERINC4, RDH8, PLCZ1, GP6, UPF1, SLC30A10, PRR7, RPP25L, RPS26, MRPL20, RUMY3,
FAM86B2, SEL1L2, ATXN10, CISH, ARMCX6, DRP2, ZNF365, SSRP1, VWDE, TAF1C, KCNE2, TECTA, CCDC92, TUBB2A, RASSF10, PSMD6, UPK3BL1, UNC5D, PXMP2, ZC3H18, CPLX1, ABCE1, CISD2, WDR86, LENG8,
GALNTL6, KIAA1328, MFF, PIK3CB, CCDC180, POLR3D, PSMA3, SPATA1, METRNL, SYK, ENHO, NDUFB6, NIF3L1, SNIP1, NIP7, RAB30, C17orf58, TDRD12, TFE3, POLN, TSPYL2, TWNK, SOD1, TCAIM, FDPS,
AK4, FAM221A, ST6GAL2, MAP7D3, PCDH10, CFAP20, CENPM, ZNF639, TMEM128, HNRNPA0

Decreased expression (117):
KLRD1, NT5C3B, ITGA4, TEX2, SFRP5, NHSL3, ACTG2, PRRG4, TASP1, TMEM263, ZNF587B, FBXO7, IL6ST-DT, GPHA2, DHRS2, TESMIN, BMP6, TMEM150A, CASTOR1, STK24, LOC730098, CFAP53, GABRB2, DUSP15, H2BC8,
PCDHB12, KCNG2, RPS21-DT, CYP27B1, SLC10A4, FGF9, LOC124906010, RPS6KA1, SART3, TLE6, CCDC92B, PTOV1, AMBP, INHBE, FAM43B, UNC80, H3C13, CD160, GARIN1B, ASGR2, TMEM184A, CTRL, TRPM2, MZB1, KCNJ10,
CBFA2T3, HOGA1, ROM1, SWAP70, DCDC2B, DCAF12L1, ZDHHC11B, RTN4RL1, UPK1B, CHST5, ITGAL, AGBL1, PARP15, ADGRD2, RAD9A, KIF20A, BRMS1L, LCMT2, INPP5J, ZFYVE1, NUP188, DMGDH, TRIM58, MSH4, TRAPPC14,
TMEM161A, ATP9A, ERCC8, RWDD2A, ALPK3, SEC31A, PITPNM3, CACNG4, NLGN4X, SHLD2, NPIPB6, CLCN4, CCDC157, PCMTD1, SLC25A43, NCKIPSD, PUS3, MAP3K2, SLC5A8, PNMA6A, TMT1B, FMC1, KMT5B, CCND1, FBXL16,
ARHGEF7, LRRC37B, TSPAN5, CHST11, HNRNPC, B4GALT7, SEC31B, SEMA6C, SPATA16, NLRC5, ZBTB41, MIS12, PDCD6IP, TARS3, UTP25, PPP1R12B, ISY1
